# Examining Atrx-Rna Atrx Localization GSE130452 2

Organism: Mus musculus
Source: Enrichr library RNAseq Automatic GEO Signatures Mouse
Set type: genes differentially expressed between conditions of a GEO RNA-seq study

Up-regulated or higher (250):
5730409E04Rik, 9930111J21Rik2, Aak1, Abca3, Acsf2, Adam17, Adam22, Adamts2, Adamtsl5, Adgre5, Adm, Aebp1, Ago4, Ahnak, Alas1, Amotl2, Ampd3, Angptl4, Antxr1, Apba1, Apc2, Arhgef12, Arid5b, Asb1, Atp1b1,
Atp6v0a1, AU040320, Bicc1, Bltp2, Bmpr2, Ccdc125, Celsr2, Cenpb, Cenpf, Cep128, Cep250, Cers6, Cfap20dc, Cgnl1, Chd3, Chd8, Cntnap1, Cobl, Cpt1a, Crim1, Cspg4, Dlc1, Dnaja4, Dock8, Dusp3,
Dync1h1, Ece1, Echdc2, Eif4g3, Elf4, Elmo1, Eno3, Epha4, Ephb6, Eps8l2, Erfe, Esyt1, Extl3, Ezh1, Ezr, F11r, Farp1, Fat1, Fat4, Fbn1, Fbxw23, Flnc, Flrt2, Gask1b, Ggt7,
Gm10221, Gm10273, GM11518, Gm12138, Gm13835, Gm14513, Gm14539, Gm2223, Gm3788, Gm4735, Gm5884, Gm5898, Gm6736, Gm8203, Gng7, Gpc1, Grem1, Gstm2, H6pd, Hacd4, Hapln4, Helz, Herc3, Hipk2, Hipk3,
Hmox1, Hnf1b, Hspg2, Htatip2, Igf2r, Igfbp7, Ikbkg, Ino80d, Iqsec1, Itgav, Itpkb, Kif14, Kif18b, Kif1b, Kif5a, Klhdc8a, Kpna6, L1cam, Lasp1, Lats2, Lgals3bp, Lgr4, Lmbrd1, Lmo7, Lrp1,
Lrp5, Lrrc75b, Ltbp2, Ly75, Lyn, Madd, Man1c1, Man2b2, Map1a, Mast2, Med13, Miga1, Msl3l2, mt-Co2, Mtcl3, Mtfp1, Myl12b, Myo18a, Myo1d, Nav1, Nceh1, Ncoa1, Nf1, Nfatc1, Npc1,
Npr3, Nrip3, Nrp1, Nrp2, Nsg1, Ogdh, Olfm1, Olfml2b, Pacs2, Paqr8, Parp4, Pcdhgc3, Pcnt, Pear1, Pfkp, Pgap1, Pgm5, Pin4-ps, Plau, Plcb1, Pld1, Plekhb2, Polr2a, Ppargc1a, Ppm1e,
Prelid2, Prrc2b, Prrt4, Psen1, Tep1, Ptgs1, Ptprg, Ptprj, Ptx3, Qng1, Qsox2, Rad50, Rb1cc1, Ret, Rftn1, Rhox5, Robo1, RP23-325D10.3, Rpl36a-ps3, Rps12, Rps12l1, Rragd, Scamp5, Sfmbt1, Sgsh,
Sgsm1, Sh3bgrl2, Sh3bp5, Sipa1l1, Slc17a7, Slc6a6, Slc8a1, Slco4a1, Smad9, Smpd3, Snrpn, Sulf1, Susd4, Svep1, Syn1, Syne3, Syngr3, Synrg, Tacc1, Tanc1, Tbc1d9b, Tfpi, Tgfa, Tgfb2, Thbs1,
Tln1, Tmem245, Tnik, Tor4a, Trak2, Tram2, Trim25, Trp53inp2, Tuft1, Tulp4, Vwa8, Wnk4, Wwc1, Xaf1, Xylb, Xylt1, Zcwpw1, Zfhx2, Zfp26, Zfp286, Zfp652, Zfp984, Zhx1, Zscan29, Zzef1

Down-regulated or lower (250):
2610524H06Rik, Aacs, Abracl, Acta2, Adh7, Ak5, Aldh1l2, Angpt1, Apbb1ip, Apobec1, Aqp1, Asns, Ass1, Atf4, Atp5mk, B630019K06Rik, Banf1, Bckdhb, Bcl3, Bhlhe22, Bnip3, C1ra, C3, Cacna2d1, Cacng7,
Cap2, Casp12, Cavin2, Cbs, Ccl2, Ccl7, Ccnd1, Cd302, Cd34, Cd81, Cd9, Cdk6, Cdkn1c, Cdsn, Cela1, Ces1g, Cgref1, Chrdl1, Ciapin1, Clmp, Col18a1, Col3a1, Col4a6, Col5a3, Coro2a,
Cox6c, Cth, Cxcl1, Cxcl12, Cxcl5, Cyp3a13, Cyp51, Dchs1, Ddit4, Ddx39a, Dnajb6-ps, Dnajc27, Dtna, Efna5, Eif4ebp1, Emilin2, Emp1, Emp3, Enpp2, Fbln1, Fbn2, Fgfr2, Fhl1, Fkbp4, Foxg1,
Ftl1, Gabarapl1, Galnt17, Gapdh, Gas1, Gas7, Gcat, Gm10036, Gm15500, Gm44429, Gm5869, Gm6767, Gm9294, Gnai1, Gnat1, Gng11, Gnpnat1, Gpt2, Gramd1b, Gria1, Gsc, Gsto1, Hbegf, Hebp1, Herpud1,
Hmga1, Hmgcs1, Hs6st2, Hsp25-ps1, Hunk, Ica1, Idi1, Ifi202b, Il17ra, Insig1, Irx1, Kcnh2, Kctd12, Klra4, Lhfpl4, Lhpp, Tbx1, Lonrf3, Loxl2, Lratd2, Ltbp4, Lurap1l, Ly6e, Mageh1, Marcksl1,
Mcts1, Med21, Medag, Mgst1, Mpc1, Mpv17, Mrpl13, Msln, Msmo1, Mthfd1l, Mtmr11, Mvd, Ndrg1, Nfatc4, Ngef, Nhs, Nrbp1, Ntrk3, Osr2, P3h3, Papss2, Pde1a, Pde3b, Pde4b, Pde8a,
Phex, Plagl1, Plscr2, Ccn3, Ppbp, Ppp1cc, Ppt2, Prdm6, Prkg2, Prxl2a, Psma1, Psma5, Tns1, Rab32, Rab39b, Rbm3, Rcn1, Rgl3, Rgs2, Rheb, Rnf227, Rpl10a, Rpl17, Rpl21, Rpl22l1,
Rpl27-ps3, Rpl3, Rpl30, Rpl31, Rpl32, Rpl34, Rpl36a, Rpl39, Rpl5, Rplp0, Rprm, Rps11, Rps12-ps3, Rps15a-ps8, Rps23, Rps27, Rrad, S100a7a, Scarb1, Scrn1, Serpinf1, Sertad4, Shox2, Shroom2, Shtn1,
Sirpa, Slc16a2, Slc27a6, Slc7a11, Slit2, Smarca2, Snu13, Acat2, Sox2, Spata13, Speg, Spon2, Spryd3, Sqle, Srpx2, St8sia2, Stk39, Stn1, Strap, Sulf2, Tars1, Tcaf2, Tceal8, Tdrkh, Tgfbi,
Tgm2, Thbs2, Tle4, Tm4sf1, Tm7sf2, Tmem176b, Tmem243, Tmem45a, Tmsb4x, Tnfrsf11b, Trim12c, Trim44, Tspan11, Tspan6, Tuba1a, Uba52, Uchl1, Ucp2, Vcam1, Vldlr, Wnt10a, Zfas1, Zfp110, Zfp36l1, Zfp521

Study: GSE130452
